Organism: Mus musculus
Source: Enrichr library Gene Perturbations from GEO
Set type: genes differentially expressed after knockdown, knockout, mutation or overexpression of the named gene
Resource: http://www.ncbi.nlm.nih.gov/geo/

Up-regulated or higher (298):
Hsf2 Cyp4a31 Nt5e H2-Ab1 Akr1b7 Smoc2 Cpa1 Gm19966 Rmdn2 Tbc1d8 Slc39a5 Pwwp2a H2-Eb1 Cel Cyp3a41b Abca6 Prss2 Mir17hg Malat1 Ube2u Casp8ap2 Sult1e1 Nipal1 H2-Aa Nbdy
Lonrf3 Cxcl13 Slc35g1 5830427D02RIK D130062J21Rik Net1 Acy1 Gbp7 Chic1 Ranbp3l Acsl4 Keap1 Baz1a Homer1 Ildr2 Nnmt Sult1a1 Chka 9030619P08Rik Efna1 Serpina6 Igfbp1 Rcan2 BC023829 Vnn3
Slc22a27 Cyp2c39 Prss3b Slc17a1 Slc15a2 9630050E16Rik Plaat3 Apob Esr1 9530086O07Rik Fgl1 Cpn1 Scd1 Tgtp1 Clpx Stk32c Tafa2 Vnn1 Cda Lepr Tm6sf2 Desi2 D15Wsu126e Tcn2 Rhod
Zbtb35 Tgm1 Reg1 Rbp1 4930595D18Rik Trim2 Usp6nl Lyve1 Tspyl1 6430537I21Rik C1qa Agt Abcd2 Cd2ap Habp2 Hacl1 Fam117a Slc16a7 A030007N12Rik Cxcl9 1810053B23Rik Lpin1 Tmem98 Rcan1 Ywhaz
Sppl2a Fkbp5 Zfp189 A130019P10Rik Ppip5k2 D130043K22Rik Xlr3b Gm7536 Ccnd1 Tex47 Pi4kb Mtmr11 Pltp Hao2 Flvcr2 Slc25a15 Sgpl1 Id1 Cd207 Gbp6 Cry1 Ctrb1 Cyp2j9 Rusc2 Prkaa2
Amy2a4 Bex4 Prelid2 Clec2d 2310035P21Rik Try5 Fmo3 Gm10501 Mtrr Ctrl Shld2 Mob1a Plvap Tcea3 Cyp4a10 Cela3b Got1 Cyp26a1 Xist Txnip Gbp3 Clps D18ERTD232E Gbp10 Hmgb1l
Vegfb Tent5a A130064L14RIK Nop58 GM19858 Gm3579 Sybu Dll1 6820431F20Rik P4ha2 Parg Mospd2 Ppp1r3b Acot3 Cux2 AU019559 Cyp4f16 Tax1bp3 Sh2d4a Cyp2c38 Snord47 A430061O12Rik Raet1a Cyp2a5 Gm4432
Cpb1 1700023H06Rik Acot4 Cbr1 Igtp Gbp2b Prom1 P2ry14 Id2 Klk1b9 Cyp3a44 Rnase1 Nr1i2 Dusp14 Prlr Cd74 Diaph1 A330075M08Rik 2900057H02Rik D10Ertd709e Id3 Angptl8 Hmgcr Rsph4a Nfic
Slc22a26 Sall1 H2-Q7 9430011C21Rik Pira1 Pnpla3 Zfp146 Hycc1 Lnx2 Pprc1 Abcb1a Fmo2 BC089597 Mthfd1l D19Ertd409e H2-Q8 Zfp458 Serpina3m Celsr1 Slco1a4 Hnf4a Gjb1 Rad51b Get3 Ca2
Abi3bp Cyp17a1 1110059G02Rik Pnlip GM3626 A1cf Gvin1 D9Ertd306e Fmo4 Dnai1 Cyp2c37 Nudt21 Gbp8 Naaladl2 H3c15 Sult1d1 Cyp39a1 Ppargc1a Fpr2 Cox7a1 Sult2a2 Cyp3a16 Mia2 Ppl Atp6v0d2
Acnat2 Adra1b Gbp2 Ahctf1 Ovgp1 Pnliprp1 Eci3 C77673 Gck Slc16a5 Cyp4a14 Pcp4l1 Vldlr D030041H20RIK Megf9 Orm2 Ap1s3 Il6ra Lipo1 Tubb2a Tmem39b Snord89 Cela2a D9Wsu90e H2bc18
H2-Q6 BC023105 Depp1 Serpina3g Irgm2 Gstt3 Reps2 Icam1 Rdh9 Steap2 Tatdn2 5730458M16Rik Btg1 Hypk Ren1 Bco1 Hamp2 Slc22a29 Crip2 Slc3a1 D930017J03Rik St3gal4 Gm2223

Down-regulated or lower (301):
1810010H24Rik 1810055G02Rik 1810062O18Rik 2010003K11Rik 2200002D01Rik 2310010J17Rik 2310040G24Rik 2610306M01Rik 2610528J11Rik 2810416G20Rik 2900042A17Rik 2900064B18Rik 3100003L13Rik 4933438K21Rik 5033406O09Rik 5730414N17Rik 9530034A14Rik A930013F10Rik A930035D04Rik A930036K24Rik Aadat Abcg2 Acsm2 Acy3 Adgrv1
Adh4 AI426330 Akr1b8 Alas2 Amdhd2 Amn1 Anxa11 Aox1 Aox3 Aptx Ar Arb2a Arrdc2 Arsa Arsg Asic5 Asns Astx5 Atp8b4 BC030308 BC048546 Bcap29 Bcl6 Bid Birc5
Blnk Bmp6 Bmyc Btbd19 Btbd35f5 C6 C730036E19Rik C8a C8b C9 Cadm4 Cadps2 Carmil1 Catspere2 Ccdc162 Ccl27al Ccl27b Ccl6 Ccl8 Ccnb1ip1 Cd24a Cd3d Cd3g Cd68 Cela1
Cenph Cep83os Ces1e Ces2b Ces2c Chchd2l2 Chrna2 Ciart Cib3 Clec2h Clec4f Clec7a Clta Cnr2 Col15a1 Col27a1 Comt Cpeb1 Creld1 Csprs Csrp3 Cstad Ctcflos Cxcl14 Cyp2d12
Cyp2d9 Cyp46a1 Cyp4a12a Cyp7b1 Cyp8b1 D630024D03Rik Daglb Dbp Ddx3y Degs1l Dio1 Dkk4 Dpy19l3 Ear12 Eeig1 Eif2s3y Eif4e3 Elovl3 Enpp5 Ercc3 F11 F2r F3 Fabp2 Fam114a1
Fam47e Fcna Fitm1 Fmn2 Fzd8 G0s2 Gadd45g Gdpd3 Gm10482 Gm15085 Gm2788 Gm2897 Gm6658 Gm8267 Gna14 Gnat1 Gnpda1 Gpcpd1 Grhpr Grm8 Gstm6 Gstp1 Gzma Hba-a1 Hbb-b1
Hbb-b2 Hdac11 Higd1a Hmga1b Hmgn2-ps1 Hsd17b2 Hsd3b4 Hsd3b5 Htr1d Htra4 Hunk Id4 Ift70b Igfbp3 Ikzf2 Irf2 Bri3 Kctd13 Keg1 Klf1 Klf2 Lmod2 Lnx1 LOC100504676 LOC102639841
LOC381765 Lppos Lrg1 Lyz2 Marco Mcm5 Meiob Mmp15 Mn1 Mnd1 Mterf2 Mtm1 Mup10 Mup3 Myb Nagpa Nat8 Neat1 Neb Nek3 Nenf Nfe2l2 Nlrx1 Nme4 Myc
Nox4 Npr2 Nr1d1 Ear2 Nr3c2 Nucb2 Obp2a Olfm3 Omd Oxld1 Pcgf1 Pcsk4 Pcsk6 Pdilt Pex11g Pf4 Pglyrp1 Pgm3 Phlda1 Pink1 Plin2 Pnpla7 Poglut3 Polr1has Pou1f1
Pou2af2 Pparg Ppp1r14a Prox1os Psat1 Psg28 Qpct Rap1gap Rarres1 Rassf5 Rec114 Reck Retnla Rgp1 Ripor2 Rnf152 Rtkn S100a10 S100a8 S100a9 Saa1 Saa2 Scart1 Scnn1a Sec22c
Selenoh Serpina12 Serpina4-ps1 Shld1 Sipa1l2 Slc10a2 Slc22a7 Slc2a5 Slc39a2 Slc41a2 Slc5a6 Slco1a1 Smim19 Smim8 Snapin Snca Snhg11 Sox6os Spns2 Srd5a1 Stap1 Stbd1 Sucnr1 Sult5a1 Susd4
Taf1b Tbc1d30 Tbcel Tent5c Them7 Thy1 Tmem8b Tnfaip8l1 Tns2 Trap1a Treh Trgv1 Trgv3 Tsc22d1 Ttc39a Ttc39c Ttc8 Tubgcp2 Tyw5 Uaca Ube2c Vmn1r53 Vsig10 Wfdc17 Wnt5b
Zbtb11os1

Gene set: Pink1 KO mouse GSE60413 sample 2275
Study: GSE60413
